Set: GSE172020 1 V 3 TESTOSTERONE MOUSE
Species: Mus musculus
Database: Enrichr library RummaGEO DrugPerturbations 2025
Study: GSE172020
Set type: genes differentially expressed after treatment with a drug or compound
Resource: https://rummageo.com/

Up-regulated or higher (64):
Ogdhl Gimd1 Igf2 Elovl6 Tspan7 Hsd17b14 Fasn Acss1 Padi2 Tmem121 Pnpla3 Elovl2 Myh1 Clic6 Tppp Aadat Cd1d1 Oat Atp13a4 Plbd1 Stab2 Slc39a5 Mgat4a Serpina6 Prlr
Sytl4 Acot7 Dio1 Slc18a1 Thrsp Prkar2b Slc36a2 Cdh6 Baat Sptlc3 Slc5a6 Orm1 Cpne2 Spata20 Aoc3 Mgll Prap1 Tgfb2 Acsf2 Pparg Slc17a2 Pcolce2 Fabp1 Mmd Pjvk
Foxq1 Hacl1 Plaat3 Nap1l5 Maoa Tcp11 Tmprss6 Abcc4 Kynu Abcc3 Gypc Flvcr1 Scn5a Bhlhe40

Down-regulated or lower (100):
Pigr, Treh, Psap, Proc, Neurl1a, Dnajc22, Selenop, Tm7sf3, Aldh9a1, Cryz, Degs2, Lap3, Cyp2e1, Agt, Armc12, Acy3, Csgalnact1, Wdr81, Mturn, Tmigd1, Bcat1, Fam163a, Ghdc, Slc17a1, Tsku,
Cd36, Asxl3, Fbxl2, Chst7, Spmip3, Slc7a13, Erc2, Etnppl, Irf6, Hsd17b2, Fuca2, Arhgap15, Fcamr, Ifrd2, Vnn1, Lrrc15, Anxa13, Rpp40, Ldhd, Pxmp4, Cd302, Prcp, Ephx2, Glt1d1, Cndp2,
Cpe, Hunk, Adamts15, Pank1, Galns, Bhmt2, Azgp1, Aifm3, Slc30a2, Ugt8a, Acox3, Slc22a6, Cpq, Hrg, Ankrd29, Slc13a5, Igf2bp1, Pals2, Amacr, Neurog2, ADH1C, Ugt3a1, Pcdh1, Nqo1, Cldn18,
Slco3a1, Clip4, Ftcd, Itih2, Cadm1, Tmem26, Tmprss9, Mogat1, Apcs, Acot12, Serpinf2, Apoh, Sdc2, Tcerg1l, Cyp7b1, Acsm3, Mpped1, Cbs, Cyp4b1, Pctp, Nit1, Fmo5, Chst11, Tiam2, Sugct
